Organism: Homo sapiens
Source: Enrichr library LINCS L1000 Chem Pert
Set type: genes differentially expressed after treatment with a drug or compound
Resource: https://clue.io/

Up-regulated or higher (57):
- AAK1 (AP2 associated kinase 1)
- ABHD5 (abhydrolase domain containing 5, lysophosphatidic acid acyltransferase)
- ADAMTS8 (ADAM metallopeptidase with thrombospondin type 1 motif 8)
- AKR1C1 (aldo-keto reductase family 1 member C1)
- ALDH6A1 (aldehyde dehydrogenase 6 family member A1)
- ANKRD36BP2 (ankyrin repeat domain 36B pseudogene 2)
- APEH (acylaminoacyl-peptide hydrolase)
- ARHGAP33 (Rho GTPase activating protein 33)
- ARHGAP35 (Rho GTPase activating protein 35)
- ATAD3A (ATPase family AAA domain containing 3A)
- ATF7IP (activating transcription factor 7 interacting protein)
- ATN1 (atrophin 1)
- BABAM2 (BRISC and BRCA1 A complex member 2)
- BCKDK (branched chain keto acid dehydrogenase kinase)
- BCL10 (BCL10 immune signaling adaptor)
- BNIP3L (BCL2 interacting protein 3 like)
- C2orf72 (chromosome 2 open reading frame 72)
- CACTIN (cactin, spliceosome C complex subunit)
- CAPNS1 (calpain small subunit 1)
- CAPRIN1 (cell cycle associated protein 1)
- CASP8 (caspase 8)
- CCDC81 (coiled-coil domain containing 81)
- CCN2 (cellular communication network factor 2)
- CD33 (CD33 molecule)
- CD58 (CD58 molecule)
- CDC42BPA (CDC42 binding protein kinase alpha)
- CDHR1 (cadherin related family member 1)
- CMC2 (C-X9-C motif containing 2)
- CPNE6 (copine 6)
- CSH1 (chorionic somatomammotropin hormone 1)
- CYP2R1 (cytochrome P450 family 2 subfamily R member 1)
- DDX17 (DEAD-box helicase 17)
- DHX38 (DEAH-box helicase 38)
- DNAAF2 (dynein axonemal assembly factor 2)
- DNTTIP2 (deoxynucleotidyltransferase terminal interacting protein 2)
- DOCK9 (dedicator of cytokinesis 9)
- EIF4B (eukaryotic translation initiation factor 4B)
- FGFR2 (fibroblast growth factor receptor 2)
- FNDC3A (fibronectin type III domain containing 3A)
- GABRG2 (gamma-aminobutyric acid type A receptor subunit gamma2)
- GBA3 (glucosylceramidase beta 3 (gene/pseudogene))
- GM2A (ganglioside GM2 activator)
- HEMK1 (HemK methyltransferase 1, mitochondrial release factors N(5)-glutamine)
- HTR3A (5-hydroxytryptamine receptor 3A)
- LSR (lipolysis stimulated lipoprotein receptor)
- MYCBP (MYC binding protein)
- OLFML1 (olfactomedin like 1)
- PTPRF (protein tyrosine phosphatase receptor type F)
- PYGL (glycogen phosphorylase L)
- RAB11FIP2 (RAB11 family interacting protein 2)
- SATB1 (SATB homeobox 1)
- STX1A (syntaxin 1A)
- TGM1 (transglutaminase 1)
- TM9SF3 (transmembrane 9 superfamily member 3)
- TWF2 (twinfilin actin binding protein 2)
- UTP25 (UTP25 small subunit processome component)
- ZDHHC6 (zDHHC palmitoyltransferase 6)

Down-regulated or lower (66):
SLC3A2, NSUN5P1, NPEPL1, RFPL2, SLC27A3, RPL18, BNIP3, CR2, ZBTB24, SPEN, BICD1, IFT122, CEP85, RIMS2, ZSCAN32, ALOX5AP, COL4A3, PDGFRA, ZNF83, PKLR, KCNMA1, PRL, ITGA8, EDA2R, SLC29A1,
WFDC8, PRPF18, IKZF4, ZNF821, GFAP, L1CAM, NR4A3, RPA1, IL12A, DTX2, DECR2, SEC63, FAM149B1, WSB2, IGHM, GALR2, COPS7B, TLE6, REEP4, WNT7A, CCL19, COPZ1, ABCC5, IGF2R, CDC42EP4,
NQO2, ICOS, TBC1D1, IFT74, TDRD3, KIRREL1, HRH3, PTN, ETS1, NRSN2, TCF12, RREB1, ACAA2, NRTN, BTD, SH3BP5

Set: CPC013 HEPG2 6H-s1352-10.0
